Organism: Homo sapiens
Source: KEA3, kinase perturbations GEO library
Content: genes that change after a single kinase is perturbed (GEO study)

Genes (325):
AATF, ABTB3, ACAP2, ADCY3, ADORA2B, AFAP1L2, AFF1, AHSA1, AIRIM, ALDH1A3, ALDH9A1, ANXA6, AP1S2, APCDD1, APOBEC3B, APOBEC3C, APP, ARHGAP12, ARHGEF18, ARHGEF3, ARL4C, ARMC10, ASAP2, ASB4, B3GNT2,
B4GALT5, BCAP31, BEX3, BMP7, BNIP3L, C16orf54, C19orf53, CCND1, CD63, CDC25B, CDCA7L, CHCHD3, CHCHD4, CHMP5, CHST11, CKS1B, CLCC1, CLDN11, COA6, CPOX, CPSF3, CRY1, CTDSP1, CTDSP2, CTR9,
CXCR4, CXXC5, CYB5B, DBF4, DCTPP1, DCUN1D3, DEPDC1B, DEPDC7, DHCR24, DHRS3, DHX15, DLG5, DNAJB6, DNMBP, DOCK9, DSP, DUSP5, DUSP6, EBNA1BP2, EDAR, EEIG2, EGR1, EGR3, EIF2A, EIF5A2,
ELK3, EMP1, EN2, EPHA2, EPHA4, EPOP, ERVMER34-1, ETV3, ETV5, EVA1C, FAM171B, FAM8A1, FANCL, FAT1, FGF19, FUCA1, FZD7, GJB1, GLCE, GLI3, GLRX, GLRX2, GLRX5, GOLPH3L, GPR137B,
GPRC5A, GPSM2, GSTO1, GTF3A, HDAC4, HERPUD1, HMGA1, HNRNPUL1, HOXA1, HOXA10, HOXA3, HOXA7, HOXA9, HOXB3, HOXB5, HOXB6, HOXB7, HOXB8, HSD17B11, ID2, IER2, IER3, IER5, IGFBP3, IGFBP4,
IGFBP6, IK, IL17RD, ILF2, IPO7, IRF2, IRF2BP2, IRF2BPL, IRS1, IRS2, ITGA6, ITGB5, JTB, KCNJ5, KDM7A, KDM7A-DT, KHDC4, KLF10, KLK6, LASP1, LIMS3, LINC00623, LMNB1, LOC100130468, LOC100288675,
LOC285074, LPCAT2, MALL, MAP3K1, MCM4, METAP1, METTL23, METTL9, MGAT5, MOAP1, MRGBP, MRPL3, MRPL48, MRPS24, MRPS6, MT-CO3, MTHFD1, MTRES1, MYEOV, MYL12A, NANOS1, NAPG, NCAPD2, NDC80, NDP,
NDUFB3, NET1, NFE2L3, NGFR, NIF3L1, ORAI3, OSBPL3, OXR1, PABPC3, PALD1, PAN3, PARP4, PAX6, PCBP1, PDGFA, PDP1, PFAS, PHB2, PHLDA1, PIGW, PIK3C2B, PIM1, PLP2, PMEPA1, POC1B,
POLE3, POLR1G, POLR2G, POP7, PPIL1, PPIL3, PPIP5K2, PPP1CC, PPT1, PRAG1, PRF1, PSMG1, PSRC1, PTCH1, PTPRJ, PTPRN2, PUM1, RACGAP1, RAD21, RAP2C, RASSF3, RDH14, RETREG2, RETREG3, RFLNB,
RMI2, RNF220, RNF43, ROCK2, RPIA, RRAGA, RRM2B, S100A16, SAT1, SAV1, SCAF8, SCN5A, SCRN1, SDHAF3, SEC14L1, SEPHS2, SERINC5, SERPINE1, SH2D4A, SH3KBP1, SHC1, SHISA5, SHQ1, SIMC1, SINHCAF,
SKIDA1, SLC16A1, SLC16A6, SLC1A5, SLC20A1, SLC25A44, SLC38A2, SLC39A10, SLC48A1, SLC7A7, SLTM, SMARCD2, SMNDC1, SMURF2, SNX9, SORBS1, SOWAHC, SOX9, SPIN4, SPRED2, SPRY2, SPRY4, SPRY4-IT1, SWI5, SYNE3,
SYPL1, TAF5, TBC1D4, TCERG1, TGFBI, THAP1, THAP10, THOC3, TIAM1, TIMCC, TIMP1, TINAGL1, TIPARP, TLE3, TMA7, TMEM123, TMEM126A, TMEM163, TMEM243, TMEM69, TMT1B, TMX3, TNFRSF1A, TNFRSF1B, TNS4,
TOPBP1, TPBG, TPRKB, TRBC1, TSPAN5, TTK, TXNDC12, TXNDC5, TXNIP, UBA2, UBE2E3, UBLCP1, UCK2, UNC50, UNG, VDR, VSNL1, WASHC2A, WDR3, WNT5A, YAP1, ZCCHC24, ZIC2, ZNF706, ZNHIT3

Set: MAP3K1 INHIBITION HUMAN GSE55624 SAMPLE 305
